# RWDD2B

Organism: Homo sapiens
Source: CM4AI KOLF21J CRISPRi Gene Perturbation Atlas, Harmonizome

Up-regulated genes (265):
ABTB2, ACKR3, ACP7, ADAM29, ADGRL3, ADO, AHNAK2, AIPL1, AKR7L, ALDH1L1, ALDH3B1, ALOXE3, ANKRD33, ANKRD34B, ANKRD53, ANXA9, AOC3, AP1G1, AQP6, ARAP1, ARCN1, ARHGAP36, ARL1, ASIC3, ATP11C,
ATP4A, ATP4B, AXDND1, B3GNT2, BARHL2, BDKRB2, BHMT, BNIP1, BRIX1, BTNL8, C10orf67, C11orf16, C2CD4A, C3orf22, C4BPA, CADPS, CALCA, CAPN14, CBLIF, CBLN2, CCDC138, CCDC198, CCNA2, CD1D, CD244,
CD300LG, CD68, CD96, CDH22, CDH26, CEP170, CERT1, CFAP299, CH25H, CKM, CLEC18A, CLEC4D, CLXN, CNTN2, CRISPLD1, CSF1R, CTXND2, CXCL1, CYS1, CYSRT1, DAW1, DGKA, DHH, DHX40, DLX6,
DNAH2, DYDC1, EDN3, EFCC1, EIF2AK1, ENAH, EYA4, FAM131C, FAM240C, FBXO39, FBXW8, FGF8, FNDC8, FOXC1, FOXD1, GADL1, GALNT15, GC, GDF10, GET4, GFI1B, GIMAP2, GJB5, GLRX3, GOLGA8H,
GPBP1L1, GPR75, GRB10, GTF2H2C, HBB, HEATR9, HEXA, HMGN2, HORMAD1, IDO2, IFITM10, IL17B, INHBC, IQSEC1, IRX1, ISL1, IZUMO4, KCNA7, KCNE4, KCNN4, KLK11, KLLN, LBHD2, LCN2, LCT,
LEP, LHB, LIPH, LITAFD, LRCOL1, LRRIQ4, MAPK8IP1, MDH2, MED16, MELK, MSANTD2, MT1M, MTMR11, MYCBP2, NAF1, NDUFA1, NFILZ, NHERF4, NKD2, NKX2-5, NOP58, NXPH4, ODAPH, OOSP4A, OR10A3,
OR2L2, OR51B2, OR52P1, OR6C1, OVGP1, OXCT2, OXGR1, P2RX2, PABPC1L2A, PAGE4, PCDH8, PCDHA2, PCDHGB4, PDIA2, PITX2, PLA2G5, PLEKHO2, PLGLB1, POU3F3, POU4F1, PRAP1, PRB2, PRH2, PRKAG3, PRR35,
PRTN3, PTPN22, PTPRC, RASSF10, RGS8, RHOXF2, RNF17, RP1L1, RPN1, RRAGB, RSPH4A, RTL5, RXFP1, SAA1, SALL3, SAMD5, SDSL, SHE, SLC16A8, SLC22A10, SLC22A14, SLC22A8, SLC24A4, SLC25A44, SLC2A2,
SLC35B3, SLC36A2, SLC39A12, SLC39A4, SLC5A9, SLC6A17, SLC6A18, SLC7A13, SLC9C2, SLITRK1, SNIP1, SP1, SPAAR, SSTR1, ST18, STING1, STMND1, SULT1A3, SULT1A4, SYTL5, TAF9B, TBC1D9B, TEDDM1, TG, TM9SF2,
TMEM121, TMEM275, TMEM67, TMIGD3, TMPRSS11F, TNFRSF18, TNFSF13, TPPP, TPTE2, TRIOBP, TSKS, TTC22, TTF2, TTLL13, TUBB3, TUBB8B, UBA7, UBE2J1, UCP3, UIMC1, UNC45B, UTS2, VAMP3, VPS26C, WDR38,
WFDC11, WNT9B, ZC3H11B, ZC3H11D, ZC3H4, ZNF106, ZNF12, ZNF260, ZNF648, ZNF671, ZNF705D, ZNF804B, ZNF831, ZNF98, ZPLD1
